Organism: Homo sapiens
Source: Harmonizome dataset Tahoe Therapeutics Tahoe 100M Perturbation Atlas
Set type: drug perturbation
Association: gene-drug perturbation associations by differential expression of gene following drug perturbation
Measurement: gene expression by RNA-seq

Increased expression (100):
- QKI (QKI, KH domain containing RNA binding)
- ZFAND3 (zinc finger AN1-type containing 3)
- ZNF292 (zinc finger protein 292)
- ZEB1 (zinc finger E-box binding homeobox 1)
- USP3 (ubiquitin specific peptidase 3)
- RLF (RLF zinc finger)
- SBF2 (SET binding factor 2)
- MED13L (mediator complex subunit 13L)
- NAMPT (nicotinamide phosphoribosyltransferase)
- KDM6A (lysine demethylase 6A)
- PICALM (phosphatidylinositol binding clathrin assembly protein)
- KMT2E (lysine methyltransferase 2E (inactive))
- TSC22D2 (TSC22 domain family member 2)
- ANKRD11 (ankyrin repeat domain 11)
- PELI1 (pellino E3 ubiquitin protein ligase 1)
- ZMYM2 (zinc finger MYM-type containing 2)
- PIAS1 (protein inhibitor of activated STAT 1)
- MARCHF6 (membrane associated ring-CH-type finger 6)
- BTAF1 (B-TFIID TATA-box binding protein associated factor 1)
- DYRK1A (dual specificity tyrosine phosphorylation regulated kinase 1A)
- GLS2 (glutaminase 2)
- CSNK1G3 (casein kinase 1 gamma 3)
- PCCA (propionyl-CoA carboxylase subunit alpha)
- KMT2C (lysine methyltransferase 2C)
- ZNF148 (zinc finger protein 148)
- RFX7 (regulatory factor X7)
- RB1CC1 (RB1 inducible coiled-coil 1)
- OGA (O-GlcNAcase)
- RNF145 (ring finger protein 145)
- UBR5 (ubiquitin protein ligase E3 component n-recognin 5)
- MLLT10 (MLLT10 histone lysine methyltransferase DOT1L cofactor)
- RPL3 (ribosomal protein L3)
- PIAS2 (protein inhibitor of activated STAT 2)
- ANKRD12 (ankyrin repeat domain 12)
- MEF2A (myocyte enhancer factor 2A)
- JMJD1C (jumonji domain containing 1C)
- FER (FER tyrosine kinase)
- HBS1L (HBS1 like translational GTPase)
- PPP2R5E (protein phosphatase 2 regulatory subunit B'epsilon)
- ZNF451 (zinc finger protein 451)
- MGAT5 (alpha-1,6-mannosylglycoprotein 6-beta-N-acetylglucosaminyltransferase)
- MKLN1 (muskelin 1)
- GSK3B (glycogen synthase kinase 3 beta)
- MAP4K5 (mitogen-activated protein kinase kinase kinase kinase 5)
- ILRUN (inflammation and lipid regulator with UBA-like and NBR1-like domains)
- RBM33 (RNA binding motif protein 33)
- VAPA (VAMP associated protein A)
- ZFAND6 (zinc finger AN1-type containing 6)
- CDC73 (cell division cycle 73)
- CKAP5 (cytoskeleton associated protein 5)
- RNMT (RNA guanine-7 methyltransferase)
- TM9SF3 (transmembrane 9 superfamily member 3)
- KDM2A (lysine demethylase 2A)
- YME1L1 (YME1 like 1 ATPase)
- KDM4C (lysine demethylase 4C)
- CNOT4 (CCR4-NOT transcription complex subunit 4)
- PTP4A2 (protein tyrosine phosphatase 4A2)
- WDFY3 (WD repeat and FYVE domain containing 3)
- NBAS (NBAS subunit of NRZ tethering complex)
- PAFAH1B1 (platelet activating factor acetylhydrolase 1b regulatory subunit 1)
- NPTN (neuroplastin)
- SPPL3 (signal peptide peptidase like 3)
- SIK3 (SIK family kinase 3)
- MARK3 (microtubule affinity regulating kinase 3)
- B4GALT5 (beta-1,4-galactosyltransferase 5)
- ASPH (aspartate beta-hydroxylase)
- DCAF6 (DDB1 and CUL4 associated factor 6)
- PPFIBP1 (PPFIB scaffold protein 1)
- APP (amyloid beta precursor protein)
- PNISR (PNN interacting serine and arginine rich protein)
- DENND4C (DENN domain containing 4C)
- PDS5B (PDS5 cohesin associated factor B)
- IFRD1 (interferon related developmental regulator 1)
- SUCO (SUN domain containing ossification factor)
- XRN2 (5'-3' exoribonuclease 2)
- SNX9 (sorting nexin 9)
- PSME4 (proteasome activator subunit 4)
- MBOAT2 (membrane bound glycerophospholipid O-acyltransferase 2)
- MCU (mitochondrial calcium uniporter)
- EIF4G2 (eukaryotic translation initiation factor 4 gamma 2)
- ITCH (itchy E3 ubiquitin protein ligase)
- RAB1A (RAB1A, member RAS oncogene family)
- FN1 (fibronectin 1)
- MTF2 (metal response element binding transcription factor 2)
- WTAP (WT1 associated protein)
- RSRC2 (arginine and serine rich coiled-coil 2)
- BCLAF1 (BCL2 associated transcription factor 1)
- FAM168A (family with sequence similarity 168 member A)
- NFYA (nuclear transcription factor Y subunit alpha)
- LINGO2 (leucine rich repeat and Ig domain containing 2)
- ARFIP1 (ARF interacting protein 1)
- AHNAK (AHNAK nucleoprotein)
- DENND5A (DENN domain containing 5A)
- ARHGAP11A (Rho GTPase activating protein 11A)
- RUNX1 (RUNX family transcription factor 1)
- GNAI3 (G protein subunit alpha i3)
- UVRAG (UV radiation resistance associated)
- MDM2 (MDM2 proto-oncogene)
- CALM2 (calmodulin 2)
- MB21D2 (Mab-21 domain containing 2)

Decreased expression (100):
VIM, PRKG1, PTMA, PEG10, SOX4, TSHZ2, RPS6, GAPDH, FGFR1, MGP, TMSB10, ACTG1, SCD, RPLP1, RPLP2, RPS8, RPS19, CADM2, HMGA2, TEAD1, CANX, IMMP2L, EEF2, RPL35A, TPM4,
RPS23, MT2A, IER3, RPL23, RPS13, TUBB, RPS4X, ZFHX3, RACK1, IGF2, RPL34, KAZN, RPL19, RPL11, HSP90AA1, COL1A2, RPL37A, TMSB4X, LOC112694756, RPL26, RPS2, TPT1, RPS27A, HMGA1, FTL,
RPS3, RPL31, RPS14, PHF14, SLC38A2, RPL36, RPS11, MAML2, RPL12, SMC3, TBCA, RPL7A, PCM1, ATP5F1B, PABPC1, POTEF, LDHA, RPS17, CBX3, MEST, RPLP0, RPL32, EGR1, NBEA, RPL30,
TPI1, SMC4, RPS21, YBX1, RPS24, ZFP36L1, RPL35, KIF26B, ITGAV, TIMP1, TUBA1B, ZMYND8, S100A10, HMGB1, RPS20, RPL9, RPL7, ATP11A, NACA, RPS29, RPL38, RPS12, CDKAL1, EIF1, FOXO3

Gene list: Imiquimod (maleate)_AN3 CA
Imiquimod (maleate) perturbation in AN3 CA cell line (Tahoe Therapeutics)
